Organism: Homo sapiens
Source: Enrichr library LINCS L1000 Chem Pert
Set type: genes differentially expressed after treatment with a drug or compound
Resource: https://clue.io/

Up-regulated or higher (159):
AAMDC, ABCA1, ABCC6, ABHD4, ACKR3, ADD3, ADH1C, AFF1, AMACR, ANXA4, AOC1, ARL6IP5, ARMCX3, ARMCX6, ASAH1, ATP6V0E1, ATP9A, AUH, BBS1, BDH2, BEX4, BNIP3L, C1RL, C5orf15, CALCOCO1,
CAMK2N1, CASP7, CBLB, CCNG2, CDKN1C, CDKN2C, CEBPA, CES2, CFB, CTSA, CTSC, CTSS, DAPK1, DAZAP2, DDX17, DECR1, DEFB1, DEPP1, DNAJB2, DUSP22, EFNA1, ENPP4, ERBB2, ERBB3, F13A1,
FABP4, FAM13A, FBN2, FGF9, FOXO3, FOXO4, FUCA1, FXYD2, GABARAPL2, GCC2, GLS, GOLGA8A, GPX3, GRN, GSDMB, GSN, H2AC6, HBP1, HDAC6, HEY1, HLA-E, HMGCS2, HOOK2, HSD17B11, HSPB1,
HTATIP2, IDS, IFI27, ITM2C, JCHAIN, KLHL24, KRT20, KRT7, LAMP2, LEPR, LY75, MAF, MAGED2, MAOA, MGST3, MINDY1, MME, MT1F, MVP, NBR1, NDRG1, NEAT1, NNT, NPC2, PBLD,
PBXIP1, PCK1, PDCD4, PDZK1, PDZK1IP1, PIK3IP1, PIK3R3, PINK1, POLD4, PPIC, PRKCD, PROM1, PROS1, QPRT, RAB11FIP1, RBKS, REG1A, RETREG1, RNF128, RRAGC, RSRP1, SCNN1A, SCP2, SDCBP, SEL1L3,
SELENOP, SESN1, SI, SLC26A2, SLC35E2B, SLC3A1, SLC67A1, SLPI, SNX2, SOX4, SQSTM1, SULT1A1, SULT1C2, TAX1BP3, TMEM135, TMEM59, TMT1A, TNFSF10, TOX, TOX3, TPP1, TSC22D3, TSPAN1, TST, TTC39A,
TXNIP, UCP2, VAMP8, VAT1, VNN1, VWA5A, WDTC1, WFDC2, YPEL5

Down-regulated or lower (139):
ABCE1 ADORA2B ASNS BIRC5 BOP1 BYSL C1QBP CCN1 CCNA2 CD320 CDC20 CDC25A CDC6 CDCA4 CDK1 CEMIP CENPU CLU COL5A2 COL6A2 CPE CSE1L CTNNAL1 CTPS1 CYCS
DDX10 DDX21 DKC1 DKK1 DNAJC9 DPH2 DTL DUSP6 EDNRA EGR2 EIF1AX EIF4E EIF4EBP1 EIF5A ELOVL6 ENC1 ENO1 EPHA2 EREG EZH2 FABP5 FEN1 FKBP10 FOSL1 GAL
GARS1 GINS2 GNLY H2AX HMGB2 HOPX HPRT1 HSPA8 HSPD1 IER3 IGFBP2 IMP4 ITGB5 KCTD12 KPNA2 LBR LDLR LMNB1 LMNB2 LOXL1 LTF LY6E MAD2L1 MCM10 MCM2
MCM4 MCM6 MCM7 MELK MMP9 MRPL12 MRTO4 MYBL2 MYC MYLK NME1 NOLC1 NOP16 NOP56 NPM3 NXT1 ODC1 P2RX5 PAICS PAX5 PCLAF PCNA PDLIM3 PDSS1 PHLDA1
PHLDA2 PLK1 PNO1 PNP PPP1R3C PRC1 PRMT1 PTGS2 PUM3 PUS7 PYCR1 RANBP1 RCC1 RRM2 RRS1 RTN1 S100A9 SERPINE2 SLC16A3 SLC5A6 SNRPB SPARCL1 SRM STEAP1 SUV39H1
TFRC TGFB1 THBS1 TMEM158 TMPO TPX2 TRIP13 TYMS UBE2C UBE2S UCHL1 UCK2 WDR43 YKT6

Gene set: LJP006 HT29 24H-AS-605240-10
